Organism: Homo sapiens
Source: Enrichr library LINCS L1000 Chem Pert Consensus Sigs
Set type: genes differentially expressed after treatment with a drug or compound
Resource: https://maayanlab.cloud/sigcom-lincs/#/Download

Up-regulated or higher (246):
A2M ACLY ACP5 ACSL3 ACTA2 ACTG2 ACTR3 AGT AHCYL2 AK4 AKAP1 AKT3 ALDH18A1 ALG8 ANGPT1 ANPEP AOC1 APOC1 ARHGDIB ARHGEF9 ARL6IP5 ASCL1 ASPN ATP10B ATP13A3
ATP1A1 AZGP1 BAMBI BBOX1 BGN BMI1 C1QB C1R C1S C3 CCL19 CCN1 CCN2 CCND2 CD200 CD48 CD52 CD53 CD58 CD59 CD69 CDC20 CDK8 CEP170 CFB
CHD7 CHI3L1 CHI3L2 CKS2 CLCA2 CNTNAP1 CNTNAP2 COL11A1 COL2A1 COMMD3 COMP CP CRLF1 CRYAB CTNND1 CTSB CTSD CXCL13 CYTIP CYTL1 DACT1 DNAJB9 DSC2 E2F2 EAPP
ELF5 EN1 ENC1 EVI2A F2RL1 FABP5 FABP7 FADS2 FAM216A FAP FBLN5 FBXO11 FCGR2B FERMT1 FGFBP1 FGFR3 FHIT FJX1 FN1 FRMD4B FXYD3 FZD6 GALNT1 GAS1 GGH
GLS GNAI1 GOLGA8H GOLT1B GPX2 HACD1 HCLS1 HES1 HMGB2 HMGB3 HMGCS2 HSD17B12 HSPA14 HTRA1 IARS2 ID3 ID4 IFRD2 IKBKE IKZF1 IL2RG IMPA1 INAVA IQGAP2 ITGA6
ITGAE JAG1 KCNJ16 KRT14 KRT15 KRT16 KRT23 KRT5 LAPTM4B LAPTM5 LGALS3BP LPAR6 LRRC40 LTBP1 LTF LXN LYPLA1 MAD2L1 MAMLD1 MCUB MFGE8 MFHAS1 MICAL2 MMP12 MMP9
MOB4 MSMB MSN MT1E MYLK NDFIP1 NID2 NMRK1 NOTCH1 NPY NUP85 NUSAP1 OXCT1 OXR1 PADI2 PBX3 PCLAF PCNA PCYOX1 PDGFC PDGFRA PDIA3 PEG10 PHYH PLAAT4
PLAU PLAUR PLEKHB1 PLOD2 PLPP1 PLS3 PMP22 POSTN PRDX4 PSMD10 PTK2B PTP4A1 PTPRD PTPRZ1 RAD23B RGS1 RGS4 S100B SCD SCRG1 SERPINE2 SERPINF1 SERPINH1 SFRP1 SFRP4
SGCE SGK1 SLC2A3 SLC46A3 SOSTDC1 SOX10 SPARC SPP1 SPTSSA SQLE SRGN SRPX SSBP2 STK26 SULF1 TAF15 TAGLN TARP TCTA TENM4 TF THAP12 THBS1 THBS2 TIAM1
TIE1 TIMM9 TIMP3 TM2D3 TM4SF1 TMEM123 TMEM255A TMEM41B TMEM70 TMT1A TNC TNS3 TRAPPC3 TSPAN1 TVP23B VCAN VPS13A WASL WIPF1 WWTR1 XYLT1

Down-regulated or lower (242):
COL6A1, DUOX2, SPON2, CRK, OPHN1, HBB, TBC1D9, NELFE, PHIP, FOXF1, ATP5MC2, RHOF, PENK, EMX2, CBX7, FGL2, S100A12, EMP2, EZR, PUF60, NOTCH2NLA, IRS1, HSPA8, ADCY1, GRB14,
RRAD, IQCE, ZNF544, STC2, BPHL, KLF6, ZNF160, VNN1, MDK, DNAJC12, LMO2, MGLL, YY1AP1, PLAAT3, SLC22A1, MSX1, MBOAT7, TGFBR3, CTBP2, GPRC5A, CXCL3, MLPH, TBX3, CXCL6, UGDH,
CIAO3, ZNF165, RAB21, GREB1, SLC7A11, KLF4, AKR7A2, MNDA, RNF114, FAM13A, DDX21, KYNU, RPL10, ASXL2, PLP2, KLRK1, GATA2, SERPINB1, TFF1, TLR4, CAMK2N1, ACKR3, FADS3, PPARG, REEP1,
KLRF1, ELOVL5, SMAD3, RUBCNL, PDE2A, OS9, BID, TFAP2C, RHOB, IFI44L, SNX13, GDF15, SAMM50, PPP3CA, COLEC12, HNRNPA1, CSAD, DYRK3, GZMB, FBXW12, ZSWIM8, ARMCX6, STX4, FKBP4, MRPS16,
SCUBE2, F13A1, CFD, FABP6, TXNL4B, SLC27A3, PLEKHM1, ACADVL, IMP4, INSR, MMP3, DKK2, RAI2, C2CD2, WDR13, ZNF638, HSD11B1, CAV2, ADAT1, TLR7, IFIT1, STUB1, TSR3, HAUS2, ARNT2,
HOMER2, PCGF2, PLXNB2, ADAMTS5, CEBPB, VCL, HOXC6, GPD1L, LY6E, ZBED1, TUFM, SEZ6L2, CYB5R2, HCK, CDKN1C, RGL2, NKG7, CDA, ADAMTS1, FCGR3B, APOD, ZNF32, PTGER3, TWIST1, IFI44,
GZMH, TSPAN13, MOCOS, ELANE, ATF4, BTG1, SLC25A37, KIF3B, LPCAT1, FOSL2, ATP6V0D1, MX1, EIF1AY, MAPKAPK2, ECI2, C5AR1, UBE2G2, BANK1, ZNF586, DDAH2, RPS4Y1, REL, NINL, RNASE2, CD40,
ULK1, PDE10A, HSPB8, ANO1, OXTR, DAXX, INPP5A, ARG2, CAPNS1, BLNK, IRS2, PRAME, MARF1, UGT2B15, PFKL, LONP2, SERPINB6, EIF2S3, WDTC1, PSAP, NPAS2, RABEP2, ZMAT3, TAX1BP1, TPBG,
CXCR2, CLIC3, BIK, SLC12A2, CST3, EEF1A2, EIF5A, PDZD2, TSC2, NEFM, CXCL1, NCF2, ARHGAP17, FGFR2, SERPINB9, CST6, ESR1, LIMCH1, OGDHL, FAM114A1, IFIT3, EIF3G, PIK3C2B, AP1S2, PF4,
NPTX2, RUFY2, ZNF721, RPS6KA2, ASS1, TMPRSS3, TRIOBP, STC1, SASH1, GULP1, TUBB2A, USP13, KCNK3, NVL, DLG5, FTO, CHN1

Set: ICI-192605
